# amodiaquine-1570

Organism: Homo sapiens
Source: Harmonizome dataset CMAP Signatures of Differentially Expressed Genes for Small Molecules
Set type: small molecule perturbation
Association: gene-small molecule associations by differential expression of gene following small molecule perturbation
Measurement: gene expression by microarray

Increased expression (100):
AAAS, ACVRL1, AKR1C1, ALG13, AMBRA1, ANXA2P2, ARSB, ATAD2B, BSCL2, C2orf68, CCL20, CCL4, CLCN7, COPZ2, CYP2C9, CYP4F12, DIDO1, DNAJC4, EID1, ELAC2, EXTL3, G3BP1, GMPPA, GSK3A, GTF2H4,
H4C11, HAUS5, HCFC1, HECTD3, HOXA10, HOXC11, IFI6, INTS15, ISCA1, JRK, KIF20B, KIZ, KLHL18, KLHL3, LMTK1, MACIR, MAST2, MBD1, MBD3, MED7, METTL4, MFSD11, MPZ, NADK, NR4A2,
OAS3, OVGP1, PCBP2, PIK3IP1, PLS1, POR, PPP1R3D, PREP, PRKAG2, PSG3, PTAFR, PTMA, RAD52, RANBP3, RASGRP2, RCN1, RPS14P3, RTEL1, SCYL3, SGK1, SGK2, SH3BP2, SHFL, SIGLEC7, SMAD3,
SND1, SNHG14, SON, SORBS3, ST8SIA5, TCTN2, TPST2, TRMT2A, TRPM3, TTN, TULP3, USF2, VAC14, WHR1, WNT10B, WNT2B, YY2, ZBTB48, ZCCHC14, ZMIZ2, ZNF154, ZNF277, ZNF614, ZNF783, ZNRF4

Decreased expression (99):
- ACOT9 (acyl-CoA thioesterase 9)
- AKR1B1 (aldo-keto reductase family 1 member B)
- ALKBH1 (alkB homolog 1, histone H2A dioxygenase)
- AMT (aminomethyltransferase)
- AP1G2 (adaptor related protein complex 1 subunit gamma 2)
- ARAP3 (ArfGAP with RhoGAP domain, ankyrin repeat and PH domain 3)
- ATAD5 (ATPase family AAA domain containing 5)
- ATXN2 (ataxin 2)
- BEX1 (brain expressed X-linked 1)
- BIN2 (bridging integrator 2)
- CCDC47 (coiled-coil domain containing 47)
- CENPC (centromere protein C)
- CHCHD7 (coiled-coil-helix-coiled-coil-helix domain containing 7)
- CHST4 (carbohydrate sulfotransferase 4)
- COLGALT2 (collagen beta(1-O)galactosyltransferase 2)
- CPAP (centrosome assembly and centriole elongation protein)
- CSGALNACT2 (chondroitin sulfate N-acetylgalactosaminyltransferase 2)
- DGLUCY (D-glutamate cyclase)
- DLEU2 (deleted in lymphocytic leukemia 2)
- DNAJC3 (DnaJ heat shock protein family (Hsp40) member C3)
- DYSF (dysferlin)
- ECD (ecdysoneless cell cycle regulator)
- ERO1A (endoplasmic reticulum oxidoreductase 1 alpha)
- FADS2 (fatty acid desaturase 2)
- FAM174C (family with sequence similarity 174 member C)
- FASTKD5 (FASTK mitochondrial RNA regulator 5)
- FCGR2B (Fc gamma receptor IIb)
- FPGS (folylpolyglutamate synthase)
- GCNT1 (glucosaminyl (N-acetyl) transferase 1)
- GMCL1 (germ cell-less 1, spermatogenesis associated)
- GRPR (gastrin releasing peptide receptor)
- HRAS (HRas proto-oncogene, GTPase)
- IKZF5 (IKAROS family zinc finger 5)
- IL4R (interleukin 4 receptor)
- INPPL1 (inositol polyphosphate phosphatase like 1)
- IPO13 (importin 13)
- IRF2BP1 (interferon regulatory factor 2 binding protein 1)
- ITM2C (integral membrane protein 2C)
- JOSD1 (Josephin domain containing 1)
- KCNN2 (potassium calcium-activated channel subfamily N member 2)
- KPNA4 (karyopherin subunit alpha 4)
- LGALS9 (galectin 9)
- MAP2K1 (mitogen-activated protein kinase kinase 1)
- MATK (megakaryocyte-associated tyrosine kinase)
- MBOAT2 (membrane bound glycerophospholipid O-acyltransferase 2)
- MCRS1 (microspherule protein 1)
- MFHAS1 (multifunctional ROCO family signaling regulator 1)
- MIS18BP1 (MIS18 binding protein 1)
- MTERF1 (mitochondrial transcription termination factor 1)
- MUTYH (mutY DNA glycosylase)
- NEDD8 (NEDD8 ubiquitin like modifier)
- NINJ1 (ninjurin 1)
- NIP7 (nucleolar pre-rRNA processing protein NIP7)
- NME3 (NME/NM23 nucleoside diphosphate kinase 3)
- NOCT (nocturnin)
- NR1D2 (nuclear receptor subfamily 1 group D member 2)
- OGDH (oxoglutarate dehydrogenase)
- OGFRL1 (opioid growth factor receptor like 1)
- OPHN1 (oligophrenin 1)
- OR7E156P (olfactory receptor family 7 subfamily E member 156 pseudogene)
- P2RY2 (purinergic receptor P2Y2)
- PAFAH1B3 (platelet activating factor acetylhydrolase 1b catalytic subunit 3)
- PARP1 (poly(ADP-ribose) polymerase 1)
- PES1 (pescadillo ribosomal biogenesis factor 1)
- PMM1 (phosphomannomutase 1)
- POTEKP (POTE ankyrin domain family member K, pseudogene)
- PRPF38B (pre-mRNA processing factor 38B)
- PTGES2 (prostaglandin E synthase 2)
- RETSAT (retinol saturase)
- RLIG1 (RNA 5'-phosphate and 3'-OH ligase 1)
- RPE (ribulose-5-phosphate-3-epimerase)
- SALL2 (spalt like transcription factor 2)
- SEMA4D (semaphorin 4D)
- SLC6A13 (solute carrier family 6 member 13)
- SLN (sarcolipin)
- SNX6 (sorting nexin 6)
- STRA13
- SUPV3L1 (Suv3 like RNA helicase)
- TERT (telomerase reverse transcriptase)
- TLE5 (TLE family member 5, transcriptional modulator)
- TOGARAM1 (TOG array regulator of axonemal microtubules 1)
- TSEN2 (tRNA splicing endonuclease subunit 2)
- TSEN34 (tRNA splicing endonuclease subunit 34)
- TSPAN32 (tetraspanin 32)
- TSR2 (TSR2 ribosome maturation factor)
- TTC13 (tetratricopeptide repeat domain 13)
- TULP4 (TUB like protein 4)
- TYW2 (tRNA wybutosine-synthesizing protein 2)
- UBE2W (ubiquitin conjugating enzyme E2 W)
- UGGT1 (UDP-glucose glycoprotein glucosyltransferase 1)
- USP21 (ubiquitin specific peptidase 21)
- WDR82 (WD repeat domain 82)
- XRCC1 (X-ray repair cross complementing 1)
- ZMYM3 (zinc finger MYM-type containing 3)
- ZNF140 (zinc finger protein 140)
- ZNF175 (zinc finger protein 175)
- ZNF212 (zinc finger protein 212)
- ZNF426 (zinc finger protein 426)
- ZNRD2 (zinc ribbon domain containing 2)
